# CPC006 U937 6H-le 135-20.0

Organism: Homo sapiens
Source: Enrichr library LINCS L1000 Chem Pert
Set type: genes differentially expressed after treatment with a drug or compound
Resource: https://clue.io/

Up-regulated or higher (87):
SLC27A3, DTNA, JUN, GDI2, DCAF10, PUM2, ARPC4, CD55, MVB12B, HMGA2, ASS1, HACL2, DYNC2LI1, AMHR2, ESR1, CD40, RPAP1, BAIAP3, BECN1, ABR, STX1A, MAIP1, CYP2W1, ZWINT, ZSCAN5A,
KHDC4, KCNQ1, PSORS1C2, IL6ST, HECW1, TRIM13, ADAM10, CYP2J2, ALPG, BTF3P11, PPP2R5D, ANXA2P1, OGT, ERG, RBM15B, CREM, AP2S1, ANKRD12, CD33, AKR1C2, ELAVL1, OXSM, DRD2, NSDHL, PKP3,
ZNF821, FCGR2A, CDH3, ELL, HK1, ATP11A, GABRG2, ZXDB, NOC2L, CCL25, ANXA2P2, EPOR, CEP76, ADH5, DNAH9, CEP85, ACTL6B, TATDN2, DYRK1B, ASRGL1, ZNF83, EDEM1, C2CD5, LOXL1, EDA,
CTBP2, EIF1AX, EHD3, ARHGAP12, CDC14A, POLD4, HHLA1, HAVCR1, SMYD3, SNCA, FERMT2, GRID2

Down-regulated or lower (108):
- AARS1 (alanyl-tRNA synthetase 1)
- ABHD6 (abhydrolase domain containing 6, acylglycerol lipase)
- ACAA1 (acetyl-CoA acyltransferase 1)
- ACSBG1 (acyl-CoA synthetase bubblegum family member 1)
- ACTB (actin beta)
- ADAMTS8 (ADAM metallopeptidase with thrombospondin type 1 motif 8)
- ADRB3 (adrenoceptor beta 3)
- AJAP1 (adherens junctions associated protein 1)
- ANKRD36BP2 (ankyrin repeat domain 36B pseudogene 2)
- ANXA11 (annexin A11)
- APOC4 (apolipoprotein C4)
- ARID3B (AT-rich interaction domain 3B)
- ASGR2 (asialoglycoprotein receptor 2)
- ATG4B (autophagy related 4B cysteine peptidase)
- ATG9A (autophagy related 9A)
- ATP8B4 (ATPase phospholipid transporting 8B4 (putative))
- BAD (BCL2 associated agonist of cell death)
- BCL6 (BCL6 transcription repressor)
- BRCA2 (BRCA2 DNA repair associated)
- CA6 (carbonic anhydrase 6)
- CADM4 (cell adhesion molecule 4)
- CALD1 (caldesmon 1)
- CALML4 (calmodulin like 4)
- CAPN10 (calpain 10)
- CASP1 (caspase 1)
- CCL5 (C-C motif chemokine ligand 5)
- CCND1 (cyclin D1)
- CDK16 (cyclin dependent kinase 16)
- CDK6 (cyclin dependent kinase 6)
- CENPC (centromere protein C)
- CEP57 (centrosomal protein 57)
- COL11A2 (collagen type XI alpha 2 chain)
- COL5A3 (collagen type V alpha 3 chain)
- COX7C (cytochrome c oxidase subunit 7C)
- CPD (carboxypeptidase D)
- CREB3L1 (cAMP responsive element binding protein 3 like 1)
- CSNK1A1 (casein kinase 1 alpha 1)
- DAXX (death domain associated protein)
- DBP (D-box binding PAR bZIP transcription factor)
- DCAF8 (DDB1 and CUL4 associated factor 8)
- DDX4 (DEAD-box helicase 4)
- DICER1 (dicer 1, ribonuclease III)
- DIPK2B (divergent protein kinase domain 2B)
- DKC1 (dyskerin pseudouridine synthase 1)
- DNAJC1 (DnaJ heat shock protein family (Hsp40) member C1)
- DOCK1 (dedicator of cytokinesis 1)
- DPF2 (double PHD fingers 2)
- DRAM1 (DNA damage regulated autophagy modulator 1)
- DUSP26 (dual specificity phosphatase 26)
- ECEL1 (endothelin converting enzyme like 1)
- EHMT1 (euchromatic histone lysine methyltransferase 1)
- EML3 (EMAP like 3)
- EPS15 (epidermal growth factor receptor pathway substrate 15)
- ETF1 (eukaryotic translation termination factor 1)
- EXT1 (exostosin glycosyltransferase 1)
- FAM13A (family with sequence similarity 13 member A)
- GATA1 (GATA binding protein 1)
- GFRA2 (GDNF family receptor alpha 2)
- GPATCH3 (G-patch domain containing 3)
- GTSE1 (G2 and S-phase expressed 1)
- HCG4B (HLA complex group 4B)
- HFE (homeostatic iron regulator)
- HGF (hepatocyte growth factor)
- HMG20B (high mobility group 20B)
- HSP90B1 (heat shock protein 90 beta family member 1)
- HSPH1 (heat shock protein family H (Hsp110) member 1)
- HTATSF1 (HIV-1 Tat specific factor 1)
- IL16 (interleukin 16)
- ITGA2B (integrin subunit alpha 2b)
- ITGB3 (integrin subunit beta 3)
- ITIH4 (inter-alpha-trypsin inhibitor heavy chain 4)
- LHX1 (LIM homeobox 1)
- LPGAT1 (lysophosphatidylglycerol acyltransferase 1)
- MELK (maternal embryonic leucine zipper kinase)
- NOTCH1 (notch receptor 1)
- NPTN (neuroplastin)
- NPTX1 (neuronal pentraxin 1)
- NR0B1 (nuclear receptor subfamily 0 group B member 1)
- NR0B2 (nuclear receptor subfamily 0 group B member 2)
- NR2F6 (nuclear receptor subfamily 2 group F member 6)
- NREP (neuronal regeneration related protein)
- NRG1 (neuregulin 1)
- OGDH (oxoglutarate dehydrogenase)
- OLFML2B (olfactomedin like 2B)
- OXCT1 (3-oxoacid CoA-transferase 1)
- PMPCA (peptidase, mitochondrial processing subunit alpha)
- PNLIPRP2 (pancreatic lipase related protein 2 (gene/pseudogene))
- POLR1HASP (POLR1H antisense, pseudogene)
- PRUNE1 (prune exopolyphosphatase 1)
- PTPN21 (protein tyrosine phosphatase non-receptor type 21)
- RGS10 (regulator of G protein signaling 10)
- SLC35F2 (solute carrier family 35 member F2)
- SNRPD3 (small nuclear ribonucleoprotein D3 polypeptide)
- ST3GAL6 (ST3 beta-galactoside alpha-2,3-sialyltransferase 6)
- TFDP1 (transcription factor Dp-1)
- TSPAN6 (tetraspanin 6)
- XBP1 (X-box binding protein 1)
- ZNF79 (zinc finger protein 79)
- ZNF839 (zinc finger protein 839)
- ZNF84 (zinc finger protein 84)
- ZNHIT2 (zinc finger HIT-type containing 2)
- ZNHIT6 (zinc finger HIT-type containing 6)
- ZPBP (zona pellucida binding protein)
- ZRSR2 (zinc finger CCCH-type, RNA binding motif and serine/arginine rich 2)
- ZSCAN12 (zinc finger and SCAN domain containing 12)
- ZSCAN16 (zinc finger and SCAN domain containing 16)
- ZYX (zyxin)
- ZZEF1 (zinc finger ZZ-type and EF-hand domain containing 1)
